Organism: Homo sapiens
Source: Harmonizome dataset LINCS L1000 CMAP Signatures of Differentially Expressed Genes for Small Molecules
Set type: small molecule perturbation
Association: gene-small molecule associations by differential expression of gene following small molecule perturbation
Measurement: gene expression by L1000 assay

Increased expression (139):
IFIT1 TXNRD1 PLAU P4HA2 MSMO1 DES SCGB1A1 ASS1 UCP2 LIPA HSD17B8 BTG1 H2BC12L IQGAP1 PIK3C2B AADAC POLD4 PCDH9 THBD TFPI2 TSPAN13 TSPAN7 ZFP36 SRPX TBPL1
PEG10 DYNLT3 F2RL1 PLA2G2A CTSW DUSP10 PBXIP1 CGA TCTA MYO1B ISOC1 RABAC1 OPHN1 DNAJB2 H1-2 G0S2 PRSS3 CHMP6 INSIG1 ITM2A CHMP1B NR4A2 HERC5 DUSP1 1060P11.3
CEBPB TES RGS2 RBP1 IL6ST PALLD EPHA3 MMD UCHL1 DST PHLDA2 CTSC HMOX1 JPT1 CTH MMP1 PTGDS TM7SF2 DNAJB1 SPINK2 VAT1 NPC1 BAG2 CCN1 SCG2
ACTG2 SST TBX3 MAF LGR4 MMP3 H2BC12 RNASE1 ADGRG2 EZR TNC TAC1 ISG15 ATP1B1 ADH1B PTN GSTA4 AHNAK RRAD MVP LGMN LBH SKIC2 ME2 TRIB2
CTR9 CD55 RAP1GAP SEPTIN6 MAP1B OLFM1 PRDX2 CHGB NFIL3 HSPA2 SNAP25 GLRX RECK HOOK2 CDKN1C TGFBR2 EEF1A2 ALDOC CD24 JUNB IDS PPP3CA SPON1 FOXO4 KLF6
PDK4 PRSS2 COL21A1 MGST3 PLS1 ABCA8 GDPD5 SYT1 CHIC2 OLFM4 HSPA12A IFI6 AHNAK2 ABLIM1

Decreased expression (103):
- ACADM (acyl-CoA dehydrogenase medium chain)
- ACD (ACD shelterin complex subunit and telomerase recruitment factor)
- ADI1 (acireductone dioxygenase 1)
- AK4 (adenylate kinase 4)
- ALDH5A1 (aldehyde dehydrogenase 5 family member A1)
- APOBEC3B (apolipoprotein B mRNA editing enzyme catalytic subunit 3B)
- BIRC5 (baculoviral IAP repeat containing 5)
- BRCA1 (BRCA1 DNA repair associated)
- CA12 (carbonic anhydrase 12)
- CASD1 (CAS1 domain sialic acid O acetyltransferase 1)
- CCNA2 (cyclin A2)
- CCND1 (cyclin D1)
- CCND2 (cyclin D2)
- CCNE2 (cyclin E2)
- CDC25A (cell division cycle 25A)
- CDK1 (cyclin dependent kinase 1)
- CDK2AP1 (cyclin dependent kinase 2 associated protein 1)
- CHEK1 (checkpoint kinase 1)
- COL4A1 (collagen type IV alpha 1 chain)
- COL4A2 (collagen type IV alpha 2 chain)
- CTSH (cathepsin H)
- CTSS (cathepsin S)
- CXCL9 (C-X-C motif chemokine ligand 9)
- CYFIP1 (cytoplasmic FMR1 interacting protein 1)
- DEK (DEK proto-oncogene)
- DNAJC9 (DnaJ heat shock protein family (Hsp40) member C9)
- DTL (denticleless E3 ubiquitin protein ligase adapter)
- DUT (deoxyuridine triphosphatase)
- ECM1 (extracellular matrix protein 1)
- ERBB3 (erb-b2 receptor tyrosine kinase 3)
- FKBP11 (FKBP prolyl isomerase 11)
- FOSL1 (FOS like 1, AP-1 transcription factor subunit)
- FOXM1 (forkhead box M1)
- FST (follistatin)
- FSTL1 (follistatin like 1)
- FXYD3 (FXYD domain containing ion transport regulator 3)
- GALNT7 (polypeptide N-acetylgalactosaminyltransferase 7)
- GSAP (gamma-secretase activating protein)
- HLA-DQB1 (major histocompatibility complex, class II, DQ beta 1)
- HMGA2 (high mobility group AT-hook 2)
- IFI16 (interferon gamma inducible protein 16)
- IFITM3 (interferon induced transmembrane protein 3)
- IGFBP7 (insulin like growth factor binding protein 7)
- ITGB5 (integrin subunit beta 5)
- JADE2 (jade family PHD finger 2)
- JCHAIN (joining chain of multimeric IgA and IgM)
- KIF11 (kinesin family member 11)
- KIF20A (kinesin family member 20A)
- KIF23 (kinesin family member 23)
- KLK10 (kallikrein related peptidase 10)
- KRT14 (keratin 14)
- KRT5 (keratin 5)
- LRRC41 (leucine rich repeat containing 41)
- LTF (lactotransferrin)
- MAFF (MAF bZIP transcription factor F)
- MICALL1 (MICAL like 1)
- MLLT11 (MLLT11 transcription factor 7 cofactor)
- MMP9 (matrix metallopeptidase 9)
- MOK (MOK protein kinase)
- NAE1 (NEDD8 activating enzyme E1 subunit 1)
- NDC80 (NDC80 kinetochore complex component)
- NETO2 (neuropilin and tolloid like 2)
- NID1 (nidogen 1)
- NIP7 (nucleolar pre-rRNA processing protein NIP7)
- NNT (nicotinamide nucleotide transhydrogenase)
- NREP (neuronal regeneration related protein)
- NSMAF (neutral sphingomyelinase activation associated factor)
- OBSL1 (obscurin like cytoskeletal adaptor 1)
- PCLAF (PCNA clamp associated factor)
- PDHX (pyruvate dehydrogenase complex component X)
- PLBD1 (phospholipase B domain containing 1)
- POLE2 (DNA polymerase epsilon 2, accessory subunit)
- PPIF (peptidylprolyl isomerase F)
- PSIP1 (PC4 and SRSF1 interacting protein 1)
- PSMB8 (proteasome 20S subunit beta 8)
- PSRC1 (proline and serine rich coiled-coil 1)
- PXDN (peroxidasin)
- RAD51 (RAD51 recombinase)
- RAD51AP1 (RAD51 associated protein 1)
- RPIA (ribose 5-phosphate isomerase A)
- RRM2 (ribonucleotide reductase regulatory subunit M2)
- S100A7 (S100 calcium binding protein A7)
- SHCBP1 (SHC binding and spindle associated 1)
- SLC16A1 (solute carrier family 16 member 1)
- SLC1A3 (solute carrier family 1 member 3)
- SLC2A10 (solute carrier family 2 member 10)
- SLC5A3 (solute carrier family 5 member 3)
- SMC4 (structural maintenance of chromosomes 4)
- SNX10 (sorting nexin 10)
- SNX7 (sorting nexin 7)
- SPARC (secreted protein acidic and cysteine rich)
- SPR (sepiapterin reductase)
- SPRR3 (small proline rich protein 3)
- STMN1 (stathmin 1)
- TFDP1 (transcription factor Dp-1)
- TLCD3A (TLC domain containing 3A)
- TLR4 (toll like receptor 4)
- TMPO (thymopoietin)
- TNS3 (tensin 3)
- TP53 (tumor protein p53)
- TYMS (thymidylate synthetase)
- VBP1 (VHL binding protein 1)
- ZNF512B (zinc finger protein 512B)

Gene list: BRD-K86797399_pracinostat_A375_24_h_1.11_um
